CPC019 HEPG2 6H-BRD-A68061604-10.0
Homo sapiens, Enrichr library LINCS L1000 Chem Pert

Set type: genes differentially expressed after treatment with a drug or compound
Resource: https://clue.io/

Up-regulated or higher (53):
AAK1, ADAMTS8, ADH5, ALDOB, AMOT, ANK2, AP3S2, APRT, BRD3OS, CCHCR1, CLPX, CUL5, DCTN5, DHRS12, DNAJC16, DNAJC9, DNTTIP2, DPYD, DSG2, EPHX2, GRAMD2B, HIC2, HNRNPA3, HTR3A, IGF1R,
KIF18B, LOX, LRP3, NAXD, NR4A2, OXA1L, PNLIPRP2, POLR1HASP, PPFIBP1, PRLH, PTMA, PYCR1, SPAG4, TANC2, TCF12, TEX12, TGFBR2, TM9SF2, ZNF839, ZNF84, ZNF93, ZNHIT1, ZNRF4, ZP2, ZPBP,
ZRSR2, ZSCAN12, ZYX

Down-regulated or lower (68):
- ABCE1 (ATP binding cassette subfamily E member 1)
- ACAA1 (acetyl-CoA acyltransferase 1)
- ACSBG1 (acyl-CoA synthetase bubblegum family member 1)
- ADAM23 (ADAM metallopeptidase domain 23)
- AGO2 (argonaute RISC catalytic component 2)
- AGRN (agrin)
- ALOX5AP (arachidonate 5-lipoxygenase activating protein)
- ANK2 (ankyrin 2)
- AOX1 (aldehyde oxidase 1)
- AP1M2 (adaptor related protein complex 1 subunit mu 2)
- APBA1 (amyloid beta precursor protein binding family A member 1)
- AQP1 (aquaporin 1 (Colton blood group))
- ARF4 (ARF GTPase 4)
- ARHGAP25 (Rho GTPase activating protein 25)
- ARHGEF3 (Rho guanine nucleotide exchange factor 3)
- ARIH1 (ariadne RBR E3 ubiquitin protein ligase 1)
- ASIC2 (acid sensing ion channel subunit 2)
- ATP2B2 (ATPase plasma membrane Ca2+ transporting 2)
- ATP2C1 (ATPase secretory pathway Ca2+ transporting 1)
- BCL7A (BAF chromatin remodeling complex subunit BCL7A)
- BECN1 (beclin 1)
- C1orf35 (chromosome 1 open reading frame 35)
- CA4 (carbonic anhydrase 4)
- CARMIL1 (capping protein regulator and myosin 1 linker 1)
- CCL19 (C-C motif chemokine ligand 19)
- CCL5 (C-C motif chemokine ligand 5)
- CDK17 (cyclin dependent kinase 17)
- CEBPD (CCAAT enhancer binding protein delta)
- CEP85 (centrosomal protein 85)
- CHD8 (chromodomain helicase DNA binding protein 8)
- CMPK1 (cytidine/uridine monophosphate kinase 1)
- CPNE3 (copine 3)
- CRCT1 (cysteine rich C-terminal 1)
- CXCL2 (C-X-C motif chemokine ligand 2)
- CYP51A1 (cytochrome P450 family 51 subfamily A member 1)
- DCAF8 (DDB1 and CUL4 associated factor 8)
- DENR (density regulated re-initiation and release factor)
- EHMT1 (euchromatic histone lysine methyltransferase 1)
- EIF4E2 (eukaryotic translation initiation factor 4E family member 2)
- EPOR (erythropoietin receptor)
- ERG (ETS transcription factor ERG)
- FAM234B (family with sequence similarity 234 member B)
- FGF5 (fibroblast growth factor 5)
- FPGS (folylpolyglutamate synthase)
- GJB5 (gap junction protein beta 5)
- H4C4 (H4 clustered histone 4)
- HDAC6 (histone deacetylase 6)
- HESX1 (HESX homeobox 1)
- IDH3A (isocitrate dehydrogenase (NAD(+)) 3 catalytic subunit alpha)
- IL13RA1 (interleukin 13 receptor subunit alpha 1)
- JPT2 (Jupiter microtubule associated homolog 2)
- LDB3 (LIM domain binding 3)
- LMO4 (LIM domain only 4)
- NRSN2 (neurensin 2)
- NRTN (neurturin)
- OPLAH (5-oxoprolinase, ATP-hydrolysing)
- OTUB1 (OTU deubiquitinase, ubiquitin aldehyde binding 1)
- P2RY14 (purinergic receptor P2Y14)
- PAIP1 (poly(A) binding protein interacting protein 1)
- PLXND1 (plexin D1)
- RAB11FIP2 (RAB11 family interacting protein 2)
- REX1BD (required for excision 1-B domain containing)
- SH3BP5 (SH3 domain binding protein 5)
- SLC14A2 (solute carrier family 14 member 2)
- SLC5A6 (solute carrier family 5 member 6)
- ST6GAL1 (ST6 beta-galactoside alpha-2,6-sialyltransferase 1)
- YWHAE (tyrosine 3-monooxygenase/tryptophan 5-monooxygenase activation protein epsilon)
- ZNF443 (zinc finger protein 443)
